# Stim1 Stim2 Mediate Cancer-Induced GSE116776 1

Organism: Mus musculus
Source: Enrichr library RNAseq Automatic GEO Signatures Mouse
Set type: genes differentially expressed between conditions of a GEO RNA-seq study

Up-regulated or higher (250):
Birc5, Tacc3, Hmmr, Hint1, Sgo1, Gm9522, Cdkn2c, Tmem109, Mcm3, Tpi1, Rrm1, Mybl2, Stmn1, Rpl35, Arhgap19, Nek2, Chaf1a, Fignl1, Nrm, Gm13237, Stil, Sqle, Cdc25b, H2ax, Ccp110,
Cenph, Hdgf, Kif20a, Nucks1, Gas2l3, Cdc45, Bub1, Ccne1, Fam111a, Cdca7, Dnajc9, Psat1, Ska2, Crip1, Rad51, Syce2, Mad2l1, Kifc5b, Mcm5, Poc1a, Tmpo, Fads2, Cad, Kif4, Arhgef39,
Hivep3, Gmnn, Rrm2, Kif14, Chtf18, Nelfe, Ndc80, Pif1, Cdc7, Knl1, Bard1, Aurkb, Ccne2, Kpna2, Lmnb1, Melk, Prr11, Pidd1, Nsl1, Anp32b, BC030867, Ldlr, Incenp, Hells, Plk4,
Nt5dc2, Cdca3, Ncaph, Kifc1, Esco2, H2az1, Cip2a, Gins1, Timeless, Tuba1b, Ccnf, Mastl, Cdc6, Pole, Hirip3, Rfc4, Pola1, Ranbp1, Pcna, Rps5, Nusap1, E2f8, Nuf2, Selenoh, Pmf1,
Ccna2, Samd1, Asf1b, Dlgap5, Rpsa, Mcm6, Kif11, Nsd2, Racgap1, Sephs1, Nup205, Rps16-ps2, Knstrn, Fancd2, Odc1, Dek, Gtse1, Ncapg2, Tuba1c, Kif18a, Slc7a1, Banf1, Spag5, Spc25, Oxct1,
Ncapg, Rps2, Ccdc34, Phgdh, Cdc20, Mif, Anp32e, Hmgb3, Rcc1, Ttk, Tkt, Slc43a3, Kif15, Lig1, Cep55, Trip13, Cenpm, Alyref, Rps19, Impdh2, Ncapd2, Rpl32, Uhrf1, Ahcy, Ccnb1,
Dhfr, Zwilch, Rpl3, Cenpa, Tnfrsf8, Depdc1b, Pold2, Exo1, Hmgn2, Sapcd2, Ticrr, Mthfd1, Gm10123, Tcf19, Plk1, Neil3, Diaph3, Cdca2, Aurka, Bora, Slbp, Tipin, Fbxo5, Dbf4, Pclaf,
Ube2c, Slc7a5, Dnmt1, Ckap2, Pask, BC055324, Cks1b, Cks2, Ptma, Nop58, Chek1, Pold1, Ran, Tk1, Tpx2, Ipo5, Rad54l, H2-Ab1, Pkmyt1, Prc1, Mcm2, Cenpn, Zfp367, Tmem97, Pa2g4,
Wee1, 2610318N02Rik, Cenpw, Rnaseh2b, Thop1, Cdk1, Hmga1, Cdca8, Hmgb2, Shcbp1, Kif23, Dctpp1, E2f1, Orc6, Ttf2, Ercc6l, Sgo2a, Anln, Wdr76, Cit, Cdca5, Fen1, Kif2c, Ect2, Usp1,
Dut, Cyp51, Mcm7, Spdl1, Ska1, Prim1, Mcm10, Mtfr2, Ccnb2, Rpl13, Lmnb2, Rplp0, Mcm4, Foxm1, Kif22, Rpl14, Mxd3, Wdhd1, Smc2, Tyms, Shmt2, Pimreg, Ska3, Bub1b, Recql4

Down-regulated or lower (250):
Ifi27l2a, Arap2, Psmb10, Ifi44, Eif2ak2, Gbp2b, Atp8a2, BC023105, Ifi47, Ezh2, Mov10, Trim34a, Phactr2, Oas3, Trim56, Stk39, Tbc1d2, Nfkb1, Ifi209, Gm14928, Abcg1, Tgm2, Gvin4, Gbp9, Phf11a,
Treml2, Ly75, Slfn8, Mtm1, Oas1c, Cyria, Irf1, Adam19, Frmd4a, Gm6189, Cysltr2, Kcnj2, Pmepa1, Znfx1, Ncoa7, Mfhas1, Atp8a1, Jak3, Fyn, Slfn1, Psme2, Ifi203, Abcb1a, Ddx60, Adcy6,
9930111J21Rik1, Gm4841, Wls, Setd4, Cmtr1, L3mbtl3, Haus3, Gbp4, Oasl1, Cd82, Irf7, Parp14, Hey1, Zbp1, Gpr83, Arsi, Mndal, Ppp3cc, BC094916, Shfl, Itgal, Lipg, Id2, Prf1, Prkch,
Il34, Gm6637, Tle6, Gsdmd, Trim12a, Bcl3, Sft2d2, Tsc22d3, Ifih1, Trp53i13, Cul1, Oas1b, Lmo4, St3gal2, H2-K1, Plin2, Prdm1, Gbp6, Myl4, Parm1, Dzip1, Dmkn, S100a11, Gimap8, Samd9l,
Gvin-ps6, Fabp4, Gbp7, Stfa1, Parp10, Asb13, Rsad2, Wipf1, Rtp4, Oas1a, Gbp5, Dlgap4, Lgals8, Tomm34, Phf11c, Repin1, Cmpk2, Hsh2d, Dsp, Mgst1, Tap1, Parp9, Abhd15, Tns3, Stat1,
Rsu1, Asap2, Ddx24, Snn, Tcf7l2, Nod1, Cd274, Slfn5, Trim25, Nr4a3, Nlrc5, Apol7e, Frmpd1, Gbp10, Gbp2, Irgm1, Tgtp2, Prodh, Gm18752, Rcsd1, Parp3, Ipcef1, Gosr1, Il12rb1, Stim1,
Ifi208, Wnt5b, Pglyrp2, Furin, Wnk3, Homer1, Irf9, Rigi, Itgb7, Cngb1, H2-T24, Trim30d, Grin2c, Phf11b, Idnk, Il2rg, Snw1, Tnfrsf14, Hrh2, Apol7b, B2m, Pheta2, Tgtp1, Zcchc2, Zfp36l2,
BC100530, Lgals3bp, Mllt3, Trim30a, Zc3h12d, Adar, Tpst2, Irgm2, Tespa1, Carmil2, Trim21, Arl8a, Rnf31, Herc6, Rasa2, Uba7, Ifit1, Aqr, Ifi35, Gm12250, Gm12185, Ifi213, Trim12c, Dtx3l, Tox2,
Cnr2, Gtpbp2, Gsr, Trim26, Gbp3, Xaf1, Psmb9, Cab39l, Lpar6, Vcan, H2-D1, Rabgap1l, Pcdhgc3, Isg20, Oasl2, Phf11d, Ifi206, AIM1, Dhx58, Clec5a, Ifit1bl1, Tnfsf8, Per1, Chd3, Mmp17,
Rinl, H2-Q4, Iigp1, Ppp1r3c, Sp110, Tapbpl, Art2b, 9930111J21Rik2, Psme1, Kat2b, H2-T23, Daam1, Ifi27, Mctp2, Mettl6, Il15ra, Usp18, Bst2, Igtp, Mx2, Inpp1, H2-Q7, Serpinb9, Tapbp, Rhob

Study: GSE116776
